Gene set: PRKCA_KO_GDS2141_300_mouse_small intestine
Species: Mus musculus (genes given as human orthologs)
Database: Harmonizome dataset GEO Signatures of Differentially Expressed Genes for Gene Perturbations
Study: GDS2141
Link: http://www.ncbi.nlm.nih.gov/geo/query/acc.cgi?acc=GDS2141
Set type: gene perturbation
Association: gene-gene associations by differential expression of gene A following perturbation of gene B
Measurement: gene expression by microarray

Increased expression (262):
AAR2, AARSD1, ABCB6, ABCC6, ABCD4, ACE, ACOT12, ACRV1, ACYP1, ADA, ADCY9, ADGRF1, ADH1C, ADNP2, ADRA1B, AFP, AGAP3, AGBL3, AKT1, ALDOC, ALX4, ANGPT2, ANGPTL3, API5, AQP4,
AREG, ARMC1, ASB9, ATG2A, ATP6V1B2, AUTS2, AVPR2, BCAN, BTC, BTF3, C1GALT1C1, C1QTNF3, CABP7, CACNA1E, CACNA2D1, CAPN10, CAPN7, CARTPT, CASP14, CBLIF, CCN5, CCR3, CD207, CD6, CDK6,
CDX1, CHRM4, CNGA2, CNOT8, COL4A2, CORO1C, CPZ, CTLA4, CTTN, CXCL6, CYP11A1, CYP2C18, CYP2C9, CYP3A5, CYP4A11, CYTH1, DARS1, DKK4, DMRT1, DOCK5, DOHH, DPH2, DPYS, DUS1L, EDNRA,
EGR3, EIF2B1, ELL2, EN1, EPB42, EXOSC2, FABP9, FERD3L, FGB, FGF19, FOXF1, FZD1, GALNT16, GATA4, GBP6, GDF2, GFUS, GK, GLRB, GOLGA2, GPR50, GSTA3, HBE1, HEATR5B, HNMT,
HOXC6, HSD17B3, HSF1, HSPA14, HYPK, IDH3B, IDS, IFI44, IFIT1B, IFIT3, IGFBP2, IGSF6, IL17RE, IMPG1, INPP5J, JAK2, JPH3, KCNAB3, KCNJ11, KCNJ8, KERA, KIF12, KPTN, KRT13, KRTAP4-3,
LCT, LDB2, LEAP2, LECT2, LFNG, LHX4, LIX1, LPO, MAP3K20, MAPKBP1, MAT1A, MED9, MFN1, MGAT3, MNS1, MRPL15, MRPL42, MRPS26, MYL12A, MYO5A, NEDD8, NPEPL1, NR0B2, NRF1, NRG4,
NRL, NT5C1B, NTN3, NUDC, NUP35, OAS3, OLR1, OR2S2, OR51B2, ORC3, OTOR, P2RX5, PALLD, PBXIP1, PCDH12, PDK4, PGR, PHOX2A, PI15, PIK3CA, PIP4K2B, PIP5KL1, PLA2R1, PLEKHF1, PNKD,
PRKAB1, PRKDC, PRODH2, PSMA4, PSMA6, PSMB6, PSMC2, PTPN20, PURB, RALY, RASL10A, RETSAT, RHO, RPRD1B, RPS10, RPS26, RTBDN, RXRA, S100G, SAR1A, SCMH1, SCN10A, SCN3A, SCRN2, SECTM1,
SERPINB2, SETD7, SFRP4, SFT2D1, SH2D1A, SHOX2, SIRAL1, SLC22A12, SLC22A8, SLC23A1, SLC25A19, SLC2A2, SLC51A, SLK, SNF8, SPG21, SPOCK3, SPRY4, SPTBN4, ST6GALNAC6, STEAP3, STK39, STX2, SULT1E1, TCTA,
TIAL1, TLE2, TLX1, TM2D3, TMEM131, TP73, TPST1, TRAM1L1, TRIM16, TRIM26, TRIM62, TRIM69, TRPV4, TSKS, TSPAN10, TUB, UBD, UBL5, UIMC1, USP19, USP27X, UTS2R, VAX2, VWA1, WNT10A,
WNT16, XYLB, YTHDF2, YWHAQ, ZAN, ZBTB7C, ZCCHC7, ZCCHC8, ZFHX4, ZFP36L1, ZFP90, ZMIZ1

Decreased expression (217):
DVL2, ATP6V1B1, NFKBIZ, FAM131B, SLC17A9, DUOXA2, PANX1, KCNH7, GFRA1, UBE2I, GRID1, ITIH3, PHKG1, RRP15, SH3BP2, PRND, STX19, MORC1, KLHL1, RNF26, BPHL, ASB14, GALNS, S1PR4, FCHO1,
DLC1, DNAJB13, ZNF717, ARHGEF1, CCL13, UBE2D4, PRDX1, KANK2, EXT2, MYOZ3, ALG9, MAX, EI24, KCNS1, YTHDC1, USP38, YY1, FAM53C, DMC1, EYA1, BATF3, RPL13A, TNFSF14, CTRB2, PKIA,
PHAX, ASPRV1, JPT1, COCH, USP29, CYP11B1, LRRC8C, HS3ST3A1, COMMD1, GIPC3, HDC, MRPS22, CLEC4D, CIDEA, ZC3H10, TAF7L, UPF1, MBL2, SPIN4, ARL6IP1, PTTG1, PCDHB7, TNFRSF25, GMPPA, BARD1,
AMMECR1, TMEM129, FGF12, FBXO21, SFMBT2, PTGIS, OMP, IFT38, TBX18, SAA1, PDCD10, PCBP4, SLC71A2, FGL1, BTN1A1, COIL, CNP, LIFR, UPP2, WDFY3, LITAF, HUWE1, PPP2R5A, SPCS2, NHEJ1,
SLC37A2, RB1, SPO11, NEUROD4, TMPRSS5, ZDHHC1, ZEB2, PI4K2B, INSM1, HES7, ATP5IF1, F2, EFR3A, FGG, ZNF474, SAXO6, FOXN4, DIDO1, PPP1R14B, SLC6A14, SPP1, MSC, NCKAP1, HORMAD1, MYT1,
SLC6A4, MGAT4C, ZBTB37, ANKRD22, ISL2, IFT25, F9, LOC646862, DENND1B, TMIGD1, DRAM2, HOXD12, SERTAD2, MTIF2, DDX52, TDG, NRARP, GINS1, DECR2, MFSD6L, FOXC2, GCKR, MECOM, TFF1, MLLT10,
RHAG, CCNB1IP1, STX1B, NDUFAF4, CYP19A1, SLC22A7, RBPMS2, LRP8, NDUFA5, MRPL51, CENPE, CHL1, EIF1B, KYNU, AXL, SNX18, TRRAP, TLR6, P2RY4, GFPT2, FABP6, PNPLA3, SSPOP, ZSCAN26, NDUFA9,
SLC7A2, PAK2, PDK1, TRAIP, WDR62, ABCD3, LYZL1, SLC10A2, BTK, MLF1, ASZ1, PUM2, CSF1, EBAG9, DEDD, SYAP1, SLC46A2, APOF, PPP1R1A, OR13J1, IGFALS, EFNB1, CAPZA3, RAG2, PLA2G2E,
PDK3, NUP37, BHLHE23, OR52A1, MMADHC, PRKCA, CRLF1, TYW5, NPPC, CHPT1, ABCB11, CIAO3, RHOJ, ANKRD13C, TMEM163, ABCD2, HTR1F
